# CLPX

Organism: Homo sapiens
Source: Harmonizome dataset CM4AI KOLF21J CRISPRi Gene Perturbation Atlas
Set type: gene perturbation
Association: gene-gene perturbation associations by differential expression of gene A following perturbation of gene B
Measurement: gene expression by RNA-seq

caseinolytic mitochondrial matrix peptidase chaperone subunit.  (NCBI Entrez Gene Database, 10845)

Increased expression (225):
CLDN14, CEP295NL, AQP7, FAM177B, FAM9B, APBB1IP, FLI1, CHIT1, ZC3H12D, EDN2, FNDC8, ADAMTSL5, MEIKIN, FUT5, PRRX1, ICAM2, GATA6, CPO, NCKAP1L, ADAMTSL2, RBM20, NYX, C22orf31, IL9R, ATP13A4,
RIIAD1, IFIT2, ALDH3A1, NTRK2, ZSWIM2, C20orf204, SMIM31, CRH, UMODL1, DOK7, EDAR, PTPRH, TSC22D2, DTHD1, ZNF436, OR51B5, TRIM49, GPD1, ROPN1B, PITX1, MEIG1, TWIST1, DHRS9, SMCO3, PRSS21,
STAP1, MTTP, GAD2, TNFSF9, SP9, BHMT2, NPIPA3, KCNE4, GIMAP4, TM4SF20, OOSP1, RAX, DCAF4L1, ADGRG1, CX3CL1, INSRR, ENTHD1, KNG1, SRL, SLC9A3, KLRF2, MAP3K7CL, WNT9B, C8orf48, ABCB11,
OR2B6, CIITA, MUSK, ZG16B, OLFM4, LYVE1, TMEM235, PAX6, FPR1, AADACL4, CES5A, ROPN1, GSTM5, TBX5, FAM90A11, SIAH3, H2BW2, TEX19, GARIN4, CCL15, H1-8, ODAPH, HUS1B, TERB1, MPIG6B,
CPA2, JAML, CTAGE9, GSTT2B, EFCAB9, AMIGO1, LCT, CDRT15L2, LY6L, TTLL9, SLC36A3, LY6S, WNT10B, NOTCH2NLB, GAS2L2, H4C15, MOBP, SH2D1B, HAND2, HIGD2B, LY9, DLX3, CRHBP, H3C3, CDH17,
SIGLEC11, TG, HAMP, ASCL1, GIPC3, TRPM1, ASCL5, LRRC31, GBP4, IFNK, GBP6, GBP1, ANGPTL3, TMEM213, UNC93A, OR51I2, CEACAM21, FOXG1, CD80, DEFB108B, ZSCAN4, CCDC187, TFAP2A, MORC1, SKAP1,
CLPS, ANKRD62, STMND1, CCN3, AGR2, CORO6, C17orf78, SP2, C11orf86, VN1R1, C1orf141, MEGF8, IGSF8, VPS11, NECAB2, RIPK4, ATG3, ARHGAP23, WASF1, VEGFA, TUBGCP5, KCNAB2, OTUD4, SEMA3A, NAPG,
DNAI1, FRMD4B, TRAF3IP2, ERAP1, PLEKHF2, RABGEF1, LOX, FAM186A, PAGE4, TMPRSS12, COL17A1, PRRG1, ALMS1, LACTB, FANCI, CCDC39, CTRL, SLC24A5, PKD1L1, ADAM17, CSK, SLC36A4, BCS1L, DEPTOR, TRABD2A,
TMEM86B, TRHR, INPP5D, DARS2, RIPK1, PFKL, AASDH, RNF169, NCALD, H3C4, SEC14L6, LOC124904942, HSD17B8, CHAC1, RALY, FASTKD1, GARIN2, SENP5, MFSD12, ATP7A, SPINK5, ZNF852, ZNF800, FANCD2OS, WAC

Decreased expression (91):
NSG2, HAPLN1, CATSPER4, UBQLNL, DYDC1, RAB40A, SOST, TMEM217, TBC1D28, LAMP5, PPP1R3G, LPA, RNF183, IL16, PCDH8, GAD1, SLC2A7, VSTM1, LYPD5, HRH4, LRRTM2, POM121C, GABRR2, TRPV3, CA9,
LRRN4, ST3GAL3, SORD, XRRA1, DRC9, RHBDL1, KLHDC8A, CENPF, E2F8, FOXL2, CLPX, BRCA1, MYG1, SLC25A4, GGACT, PCDHGC3, BFAR, CD200R1, ANKRD65, LILRB3, TNNT2, MROH6, EDC3, MRPL2, GLOD4,
IRAK1BP1, UNC119B, COL15A1, WNT3A, SERINC1, POU2F3, ANXA9, MUSTN1, ARHGAP44, RUMY2, RNF122, CDKN1C, SNX13, METTL18, FOXA3, B3GNT9, FSCN3, SMTN, JPH1, CSRP1, MAP2K5, ATXN1, EIF2S3, ZNF501, SLC44A2,
MDH2, YRDC, SLC25A16, CFAP96, PXK, EML5, ST6GALNAC5, TPR, ZNF830, RETREG2, RAB19, H2BC14, NSUN4, CHCHD7, SAP18, SCRN2
